Gene list: osteoarthritis DOID-8398 human GSE16464 sample 752
Species: Homo sapiens
Database: Enrichr library Disease Perturbations from GEO
Study: GSE16464
Set type: genes differentially expressed in disease samples or models against controls
Resource: http://www.ncbi.nlm.nih.gov/geo/

Up-regulated or higher (394):
ACTA2, ACTB, ACTN1, ACTR3, ADAMTS5, AHR, AHSA1, ALDH18A1, ANLN, ANP32E, ANXA2P2, ANXA5, ANXA6, AP3S1, APOBEC3B, ARCN1, ARF4, ARL6IP1, ARPC1B, ARPC2, ARPC3, ARSJ, ATP5F1B, ATP5PB, AURKA,
BANF1, BCAS2, BEX3, BIRC2, BMI1, BOLA3, BUB1B, BUB3, C12orf75, C1QBP, CALM2, CALU, CBX1, CBX3, CCN2, CCNA2, CCNB1, CCNYL1, CCT2, CCT7, CCZ1, CDC20, CDCA3, CDK1, CDK2AP1,
CDKN3, CENPA, CENPK, CENPW, CEP55, CFL1, CFL2, CHCHD2, CHSY1, CKAP2, CKS1B, CKS2, CLIC1, COL11A1, COL4A1, COL5A1, COL5A2, COMMD8, CORO1C, COX7A2, CRELD2, CRYAB, CS, CSE1L, CSRP1,
CTSC, CYCS, CYTL1, DAD1, DBI, DDX1, DDX39A, DEGS1, DEK, DHX15, DLGAP5, DNAJB11, DPM1, DSTN, DUT, DYNLL1, EID1, EIF1AX, EIF4A1, EIF5, EMC4, EMP3, ENO1, EPS8, ERH,
ERP29, ETFA, FABP5, FBL, FERMT2, FHL1, FKBP11, GAS1, GASK1B, GDI2, GET1, GGCT, GMNN, GOLT1B, GPM6B, GPX8, GSTP1, GTF3A, GTF3C6, H2AZ1, HACD3, HAPLN1, HAT1, HAUS1, HIF1A,
HLA-A, HMGB1, HMGB2, HMGN2, HMGN3, HMMR, HNRNPA1P10, HNRNPA2B1, HNRNPAB, HNRNPC, HSP90AA1, HSP90AB1, HSP90B1, HSPA5, HSPA8, HSPB1, ID3, IFITM1, IFITM3, IGFBP7, ILF2, ITGA5, JAG1, JPT1, JTB,
KARS1, KDELR2, KDELR3, KIF11, KIF20A, KIF5B, KIFBP, KLF10, KNSTRN, KPNA2, KRT10, LBR, LDHA, LDHB, LOC728825, LOX, LRRC59, LUM, MAD2L1, MAGED1, MANF, MAP1B, MAPRE1, MARCKS, MCM6,
MELK, MEST, MFAP2, MGP, MIR1244-3, MLF2, MLH1, MMP1, MMP3, MORF4, MORF4L1, MRFAP1, MRPL18, MRPL27, MRPL3, MRPL33, MSMO1, MSN, MT-ND4, MTCH1, MTPN, MXRA5, MYADM, MYDGF, MYL12A,
MYL12B, MYL6, MYL9, MYLK, MYOCD, NAE1, NAGK, NDC80, NDN, NDUFAB1, NDUFS5, NDUFS6, NEDD8, NEK7, NID2, NME1, NOP10, NPTN, NREP, NTN4, NUCKS1, NUCLEOLIN, NUSAP1, OAT, ODC1,
OLFML2B, OLFML3, OSTC, P4HA2, PARK7, PBK, PCLAF, PCMT1, PCNA, PDGFRL, PDIA6, PFN1, PFN2, PGAM1, PGRMC1, PLP2, PLS3, POLE3, POMP, POSTN, PPA1, PPIB, PPP1CA, PPP1CC, PPT1,
PRC1, PRDX1, PRR11, PRRX1, PSMA1, PSMA4, PSMA6, PSMB1, PSMB3, PSMB5, PSMC3, PSMC5, PSMC6, PSMD14, PSMG1, PTGES3, PTMA, PTMAP5, PTP4A2, PTTG1, RAB13, RAB1A, RAB5IF, RABAC1, RABGAP1,
RAC1, RACGAP1, RAD21, RAD51AP1, RAN, RANBP1, RAP1B, RARS1, RBX1, RCAN1, RFC4, RHOA, RPA3, RPS26, RPS4X, RPS8, RRM1, RRM2, RTRAF, S100A11, S100A4, SACK1D, SDC2, SEC13, SEC23A,
SEC31A, SEC61A1, SEC61B, SEC61G, SELENOF, SELENOS, SELENOW, SERPINH1, SHCBP1, SHLD2, SLC25A32, SLC25A5, SLC25A6, SMC4, SMOC2, SNAI2, SNRPB, SNRPD3, SNRPF, SNRPG, SPCS1, SPCS2P4, SRP9, SRSF2, SRSF3,
SSR1, SSR2, SSR3, STRAP, SULF1, SUMO2, SURF4, TAGLN, TAGLN2, TALDO1, TAX1BP3, TCEAL9, TGFB1I1, THBS1, THY1, TIMM17A, TK1, TM4SF1, TMA7, TMED2, TMED7, TMED9, TMEM123, TMEM14A, TMEM263,
TMEM45A, TOMM5, TOP2A, TPM1, TPRKB, TPX2, TRAM1, TRIP13, TRMT112, TRMT5, TTK, TUBA1A, TUBA1B, TUBA1C, TUBB, TUBB2A, TUBB3, TUBB4B, TUBB6, TUBG1, TXNDC9, TYMS, UAP1, UBA2, UBE2C,
UBE2Q2, UBE2S, UBE2T, UFD1, UGDH, UHRF1, USP1, VBP1, VCAN, VDAC2, VDAC3, WDR82, YBX1, YIF1A, YWHAG, YWHAQ, YWHAZ, ZWILCH, ZWINT

Down-regulated or lower (206):
IGFBP6, PLPP3, SDC4, RPL30, CXCL8, MT1F, COL12A1, MAN1A1, UBL3, PABPC1, LOC100507328, RPS21, VMP1, RPL3, CEBPD, RPS27L, RPL26, MIR100HG, S100A13, NEAT1, PLAGL1, NUPR1, MRPS6, ID2, PKD1P1,
SPOCK1, SGK1, GPX4, RPL39, RPL13A, RPL9, EGR1, JUNB, RPL12, CLEC3B, NFKBIA, PKM, TPT1, CXCL3, FOXQ1, NACA, RPLP0, ADAMTS1, CCN1, MALAT1, CD99, CCDC92, FOLR1, THBS2, RPL17,
AKR1C1, NT5C3B, CTSB, CCDC80, CREG1, MAFF, ID2B, TMSB10, SCRG1, RPL36A, RPL6, RBPJ, CEBPB, COL6A3, SERPINE2, MT1H, MAFB, TXNIP, MT2A, FOS, RPL23A, FHL2, EEF1A1, LGALS3, RPL19,
HTRA1, POLR2L, EEF2, DPP4, ASS1, ADM, TOMM7, PENK, RPS14P3, LOXL1, CCL2, NACA4P, PLIN2, AOX1, LIF, TNFAIP3, EIF3CL, CCNL1, CA2, LXN, RPS3A, RPS4Y1, SNHG8, GPX1, MMP2,
IRX3, KLF4, DUSP5, SQOR, LRRN4CL, RARRES1, QPCT, RBP4, RPL13AP6, RPS16, CYP1B1, GREM1, RPL21, LOC100505584, TNFAIP6, MT1X, CXCL2, LOC100505937, RPL34, RPL37A, SCG5, H2AC19, CXCL1, MFF, PAM,
UBC, SOD2, CHI3L1, IER3, GLRX, COX6C, PLPP1, RPS19, RPS18, CXCL12, FN1, GAS6, SEC31B, RPL32, BNIP3L, SERPINF1, ADD3, NFKBIZ, C3, VIM, SAT1, MT-CO1, IER5, SMIM19, RPS6KA2,
RPS23, RPS29, VEGFC, RPS27, CA12, CXCL6, ZFP36, ARLN, RPS7, CTSK, DUSP1, MT1E, FOSB, IL6, NBL1, IER2, IGFBP4, PABPC3, MT1HL1, RPS20, GFPT2, RPSA, GAPDH, HADHB, FTH1P5,
RPL24, FTL, IDH1, JUN, SEMA3C, SOCS5, FTH1, RND3, CCNG1, RPL29, SRGN, COL21A1, PNRC1, COL1A2, NFIL3, FBN1, PDIA5, CDC42, PSAT1, DDIT4, GAS5, TMEM47, AKAP12, RPL36, ATF4,
EEF1A1P9, RPS15, MFAP5, RPL41, IGFBP3, HMOX1
